Organism: Rattus norvegicus
Source: Enrichr library DrugMatrix
Set type: genes differentially expressed in rat or human cells and tissues after a compound
Resource: https://ntp.niehs.nih.gov/drugmatrix/

Up-regulated or higher (302):
Abcb10, Acta1, Acta2, Adora3, Adra1b, Ahdc1, Akap17a, Akt1, Alad, Anapc2, Ankib1, Apoe, Arpc1b, Asxl1, Atp2b1, Atp5f1a, Atp5mc1, Atp5mf, Baat, Bach1, Banf1, Bex3, Bin1, Brd3, C17h6orf62-ps1,
C1qb, C1qc, C2, Ca2, Canx, Capn15, Cavin2, Cbll1, Cbln2, Ccl6, Ccna2, Ccnt2, Cd1d1, Cd36, Cd48, Cd53, Cd74, Cdc25b, Cdc42ep3, Cfl1, Chd4, Chst10, Cic, Clcn1, Clta,
Cltc, Cnn2, Cnppd1, Cotl1, Creg1, Csrp1, Ctla2a, Cxcl12, Dapk1, Dazap1, Ddx42, Dek, Dhrs1, Dnajc9, Dnase1l3, Dnmt1, Dohh, Dot1l, Dpf1, Dstn, Dusp7, Dut, Dync1li2, Eef1g, Eef2,
Eif3a, Eif5b-ps1, Ewsr1, Exoc3l4, F5, Faap24, Fam117a, Fam120a, Fbxw5, Fermt3, Fgl2, Fhl1, Foxa3, Fth1, Gch1, Ghdc, Glod5, Glul, Gnpnat1, Gp5, Grn, Gsta2, Gstp1, Gypc, H2az2,
Hdac1, Hectd1, Hemgn, Hipk1, Hk1, Hmbs, Hmga2, Hmgb1, Hmgb2, Hmgn1, Hmox1, Hnrnpf, Hnrnpk, Hp1bp3, Hrg, Hsbp1, Ibsp, Igfbp5, Ilk, Inhbe, Irf7, Isca1, Itgb1, Jagn1, Jchain,
Katnbl1, Kcna2, Khk, Kifc1, Kmt2b, Lgals3bp, Lgalsl, Lig1, Lig4, Limd2, Lmnb1, LOC100910973, LOC682398, Lum, Lyz2, Mag, Map3k12, Ebf3, Mcm5, Mdc1, Med1, Mfn2, Mgst1, Minpp1, Mmp14,
Mmp2, Mrfap1, Mrps11, Mrps5, Mvk, Mybl2, Myh9, Myl11, Myo9b, Nap1l1, Ncapd2, Ndufs6, Nedd4, Nedd4l, Net1, Nfe2, Nfe2l2, Nisch, Nlgn2, Nmnat3, Nop10, Nop53, Npm1, Nptxr, Npy,
Nudt3, Nudt4, Oas1k, Os9, Oser1, Pabir1, Pck2, Pcyt1a, Pdlim1, Pecr, Pkd2, Pklr, Pld2, Polr2f, Pom121, Popdc2, Ppp1ca, Ppp1cc, Ppp1r21, Ppp1r9b, Ppp3ca, Prf1, Psma4, Psmb4, Psmc4,
Psmd2, Psme2, Psme4, Pth2r, Ptpn11, Ptprc, Pts, Qki, Rab27a, Rab8b, Rai14, Ran, Rasa3, Rb1, Rbm8a, Rnaset2, Rpl10a, Rpl23, Rpl29, Rpl32, Rpl35a, Rpl6, Rps19, Rps3a, Rps5,
Rps7-ps20, Rps8, Rpsa, Rrm1, Rrp7a, Rsad2, Runx1, Samd9, Sarnp, Scn4a, Sdcbp, Sec31a, Selenbp1, Selenop, Septin2, Septin5, Serpini2, Sert1, Sh3bgrl3, Slc25a3, Slc25a52, Slc40a1, Slc4a1, Slc7a7, Slc7a9,
Smad5, Smc1a, Smco4, Smox, Sod2, Son, Spop, Sptbn1, Src, Srgn, Srsf5, St3gal5, Stip1, Stmp1, Swi5, Syvn1, Tacr1, Tap1, Tcp11l2, Thada, Tk1, Tln1, Tmcc2, Tmed2, Tollip,
Top2b, Tpm4, Tpt1, Trak2, Triobp, Tsc22d1, Ttyh3, Tuba1b, Uqcrh, Usp32, Usp7, Vdac3, Vps51, Vwf, Wdr1, Wipf1, Ybx1, Ybx3, Ywhag, Zc3h15-ps3, Zfhx4, Zfp36l1, Zfp36l2, Zfp422, Zfp469,
Zfp638, Zranb2

Down-regulated or lower (298):
Acp5, Acsl4, Actl6a, Alas2, Alox15, Alox5ap, Anp32e, Anxa1, Ap1s2, Apoa1, Arhgap11a, Arhgdib, Arl2bp, Arl4a, Arl5c, Arrb2, Atp5mc3, Atp6ap2, Atp6v0b, Atp6v1a, Axin1, B3GNT1, Baz1b, Bcas2, Bloc1s2,
Bnip3l, Bpgm, Bst1, Btf3, Btg2, Bud23, Bzw1, C1h11orf58, C1h11orf98, C1qbp, Calm3, Carhsp1, Ccdc59, Ccz1, Cdc42, Cdipt, Cdk1, Cdkn2c, Cdv3l1, Cenpt, Cggbp1, Chst12, Ciapin1, Cib1, Cisd1,
Ckap5, Clk4, Cln6, Clns1a, Clp1, Cma1, Cmpk1, Cndp1, Cnot8, Cnp, Col1a1, Col9a2, Commd4, Commd8, Cops4, Cops9, Copz1, Cox14, Cox7a2l, Coxfa4l3, Cpeb4, Cs, Ctbp1, Ctsh, Cxxc5,
Dctpp1, Ddx39a, Dennd4b, Dnpep, Dusp11, Dusp2, Eef1b2, Eif5, Emb, Emc2, Ethe1, Fam174a, Fam98a, Farsb, Fbxo9, Fcf1, Fcnb, Fech, Fen1, Fhip2a, Fip1l1, Flna, Fos, Fundc1, G3bp2,
Gadd45a, Gadd45gip1, Gars1, Gbe1, Gda, Git2, Gmfg, Gnb1, Golga7, Gpsm3, Guk1, H1f0, Hbs1l, Hmgn3, Hopx, Hp, Hspa5, Hspa8, Hspe1, Ifrd1, Il16, Itpa, Ivd, Kel, Klf4,
Larp4b, Lcp1, Ldha, Ldhal1, Lgals3, LOC120102456, LOC685548, Lsp1, Lyar, Lypla2, Macroh2a1, Maf1, Marchf6, Mat2b, Mcm4, Mier1, Mogs, Mrpl17, Mrpl28, Mrpl9, Mrps12, Mrps23, Mrps33, Mrps7, Msl2,
Mvd, Myadm, Ndufa3, Ndufa5, Ndufb10, Ndufb11, Nedd8, Cbfb, Ngdn, Nkg7, Npc2, Nsmaf, Nudt16l1, Nudt21, Nup210, Nup88, Nxt1, Ola1, Osbpl9, Ostf1, Pacc1, Pan3, Pfdn5, Pgam1, Pgap6,
Pgk1, Pias1, Pik3cd, Pkib, Plac8, Plbd1, Plcl2, Pnrc2, Pole4, Polr1h, Polr2g, Ppa1, Prg2, Prkra, Prph, Prps1, Prr13, Psma6, Psmb10, Psmb3, Psmc1, Psmd13, Psme1, Ptp4a3, Ptpn6,
Puf60, Pum3, Racgap1, Rassf5, Rbbp6, Rbm17, Rbm22, Rere, RGD1561181, RGD1563521, Rgs2, Rhoa, Rhot1, Rnasel, Rnf10, Rnpep, Rnps1, Rpl10, Rpl12, Rpl39, Rps10, Rps11, Rps15, Rps20, Rps6,
Rsl1d1, S100a4, Sae1, Sbk1, Sdhb, Sec11a, Selenof, Selenoh, Septin1, Septin9, Serbp1, Serf2, Serp1, Sf3b2, Sft2d1, Shmt2, Sike1, Sit1, Smim14, Snrnp40, Snx3, Snx5, Spc24, Spc25, Spcs3,
Ssr2, Stmn1, Stradb, Sub1, Taldo1, Tbca, Tes, Tfrc, Timm13, Tle5, Tmed7, Tmem147, Tmem14c, Tmem223, Tmem50a, Trappc1, Trpc4ap, Tsen34, Tspan3, Tubb4b, Tubb5, Txn1, Txnip, Uba2, Ube2b,
Ube2f, Ube2z, Ubl3, Ubxn6, Ucp2, Uhrf2, Unc93b1, Urah, Urod, Use1, Utp3, Vim, Wbp2, Wdr13, Wdr18, Wtap, Ypel3, Ypel4, Zfand6, Zfp330, Zfp36, Zfx, Zup1

Gene set: N-Nitrosodiethylamine-1.67 mg/kg in Saline-Rat-Bone marrow-3d
